# CAMP ANALOG

Organism: Rattus norvegicus
Source: PTMsigDB
Category: sites that change under a treatment, curated by PhosphoSitePlus

Proteins with sites that go up (6):
- Creb1 (cAMP responsive element binding protein 1): S133 up; PMID 9668047, 11970864, 12427737
- Gsk3a (glycogen synthase kinase 3 alpha): S21 up; PMID 11035810, 12421827
- Gsk3b (glycogen synthase kinase 3 beta): S9 up; PMID 12421827, 11094086
- Ppp1r1b (protein phosphatase 1, regulatory (inhibitor) subunit 1B): S137 up; PMID 9461512, 7708705
- Q6LED0: S10 up
- Th (tyrosine hydroxylase): S40 up; PMID 1973163, 1347949, 10820208, 11207812
